CPC017 PHH 24H-cycloheximide-10.0
Homo sapiens, Enrichr library LINCS L1000 Chem Pert

Set type: genes differentially expressed after treatment with a drug or compound
Resource: https://clue.io/

Up-regulated or higher (50):
ZSCAN12, PTK2B, ESS2, JADE2, IL4R, ASPH, BCR, FAIM, ATXN2L, DOP1A, EYA1, FDFT1, PWP1, AKT3, CARMIL1, RASGRP2, BTC, CCDC59, AQP1, PTPA, ZYX, NFE2L2, C11orf71, GDI2, HEMK1,
COX16, CRCP, GDPD5, CHMP6, FBXO9, APOE, TP53BP1, MCM3, SKIC2, HTATSF1, ICAM3, CCDC15, NUSAP1, PLXNA1, ARHGAP28, CAPRIN1, DMP1, ADD3, CUL3, GOLGB1, PRCP, TSPAN4, CYP3A7, ADAMTS7, CA14

Down-regulated or lower (55):
- CYP2E1 (cytochrome P450 family 2 subfamily E member 1)
- PTGER4 (prostaglandin E receptor 4)
- CD40 (CD40 molecule)
- CALM3 (calmodulin 3)
- CCND1 (cyclin D1)
- USP14 (ubiquitin specific peptidase 14)
- BMP7 (bone morphogenetic protein 7)
- DHRS2 (dehydrogenase/reductase 2)
- IGFBP1 (insulin like growth factor binding protein 1)
- CLN5 (CLN5 lysosomal BMP synthase)
- ESR1 (estrogen receptor 1)
- ERAL1 (Era like 12S mitochondrial rRNA chaperone 1)
- CALCRL (calcitonin receptor like receptor)
- SNHG20 (small nucleolar RNA host gene 20)
- MYDGF (myeloid derived growth factor)
- IL6ST (interleukin 6 cytokine family signal transducer)
- CFAP410 (cilia and flagella associated protein 410)
- WDR26 (WD repeat domain 26)
- MBNL2 (muscleblind like splicing regulator 2)
- DNAH3 (dynein axonemal heavy chain 3)
- DPF2 (double PHD fingers 2)
- PSMC6 (proteasome 26S subunit, ATPase 6)
- PRB1 (proline rich protein BstNI subfamily 1)
- CD163 (CD163 molecule)
- CD3E (CD3 epsilon subunit of T-cell receptor complex)
- DOCK6 (dedicator of cytokinesis 6)
- BFSP1 (beaded filament structural protein 1)
- ITGA2 (integrin subunit alpha 2)
- PRDX3 (peroxiredoxin 3)
- BNC2 (basonuclin zinc finger protein 2)
- LHCGR (luteinizing hormone/choriogonadotropin receptor)
- CDHR1 (cadherin related family member 1)
- CASQ2 (calsequestrin 2)
- MYO1F (myosin IF)
- MVB12B (multivesicular body subunit 12B)
- ASB4 (ankyrin repeat and SOCS box containing 4)
- ADH5 (alcohol dehydrogenase 5 (class III), chi polypeptide)
- ASS1 (argininosuccinate synthase 1)
- PRL (prolactin)
- CLSTN1 (calsyntenin 1)
- AK2 (adenylate kinase 2)
- PPP2R5D (protein phosphatase 2 regulatory subunit B'delta)
- PLS1 (plastin 1)
- ABL1 (ABL proto-oncogene 1, non-receptor tyrosine kinase)
- AKR1C1 (aldo-keto reductase family 1 member C1)
- CFHR4 (complement factor H related 4)
- RFC2 (replication factor C subunit 2)
- HNRNPH2 (heterogeneous nuclear ribonucleoprotein H2)
- EML3 (EMAP like 3)
- IL22RA1 (interleukin 22 receptor subunit alpha 1)
- CAPN6 (calpain 6)
- TCF12 (transcription factor 12)
- CCNA2 (cyclin A2)
- APRT (adenine phosphoribosyltransferase)
- GZMK (granzyme K)
